# DNAAF3

Organism: Homo sapiens
Source: CM4AI KOLF21J CRISPRi Gene Perturbation Atlas, Harmonizome

Up-regulated genes (233):
A3GALT2, ACAD9, ACKR2, ACTN1, ACY3, ADAMTS15, AGR2, AIFM1, AKR1B15, AKR1D1, ALOX15, ALPG, ANGPTL7, ANKRD33, ANXA10, APOBEC3C, ARAF, ASB9, ASIC4, BBLN, BLNK, BRINP1, BRIP1, C10orf88, C17orf78,
C7, CA6, CALCOCO1, CALHM4, CASQ1, CATSPERZ, CCDC27, CCDC74A, CCDC83, CCN5, CCT5, CD79B, CDC20, CDCP2, CDH5, CDKN3, CELF3, CFH, CGB7, CH25H, CHRNA1, CHRNB2, CIB3, CIMAP1C, CLCNKB,
CLDN10, CLEC4D, CLPP, CPZ, CRIPTO3, CSH2, CTSO, CX3CL1, DAGLA, DCSTAMP, DLK1, DLL4, DMP1, DMRT1, DMRTB1, ELOVL6, EPHA5, ERFE, ERVW-1, ETV3L, EVPL, FAM167A, FAM25C, FBXO38, FFAR4,
FMR1NB, FOLR3, FUBP3, FXR2, GABBR2, GAD1, GALNTL5, GC, GFI1B, GJB1, GMFG, GNAT3, GNPNAT1, GOLGA8R, GRAP2, GRIA2, H4C13, HAO2, HARS1, HEMGN, HES5, IHO1, IL19, IL5, ITGBL1,
KCNE4, KCNJ8, KCNJ9, KCNK3, KLK6, KRT81, LMX1B, LOX, LRRTM1, LTA4H, LY6G5C, MAGEB17, MB, MED15, MFAP4, MGAM2, MIP, MST1R, MTTP, MUC6, MYMX, MYO1G, NHP2, NKX2-5, NPB,
NPIPB7, NTRK1, NTSR1, NUTM2B, OAS1, OR13G1, OR2A1, OR3A3, OR52H1, OR52P1, OTC, OTOA, OTUD4, OXER1, OXR1, P2RY6, PACRGL, PAIP1, PCDHGB1, PDZRN4, PEAR1, PFKFB1, PHOX2A, PHOX2B, PIWIL1,
PKD2L1, PLAGL1, PLCZ1, PPEF1, PROZ, PRPS1, PRSS33, PSMC2, PTGER2, PVRIG, RAB36, RAET1G, RASL10A, RASSF10, RASSF6, RBPJL, RGS8, RHOJ, RNF113B, RNF17, RRAD, RSPH10B2, RSPH6A, RTN4RL1, S100A10,
S100G, SBDS, SCIN, SCRT1, SIGLECL1, SIX1, SLC22A14, SLC25A35, SLC35G6, SLC51B, SLC5A9, SLC6A17, SLCO2B1, SLURP2, SMLR1, SP100, SPACA5, SPATA31C2, SPINT4, SPMIP11, SPNS3, SRGAP2, STKLD1, SYNE3, SYT2,
TACC3, TAGAP, TAL1, TAS1R3, TBC1D3L, TDRD10, TG, THEMIS2, TLR6, TMED9, TMEM238, TMPRSS12, TMPRSS15, TNFSF13, TNS4, TREML2, TRPV3, TSC2, TSLIG3B, TXN2, UAP1L1, UBA2, UCP1, UNC13C, USP48,
VEGFD, VMO1, VWA7, XCR1, YIPF5, ZEB2, ZNF474, ZNF750
